Gene list: CRCGN009_HEPG2_24H:O03
Species: Homo sapiens
Database: Harmonizome dataset Carcinogenome Chemical Perturbation Carcinogenicity Signatures
Description: geldanamycin 5.0 um perturbation at 24 h in HEPG2 (Carcinogenome)
Set type: small molecule perturbation
Association: gene-small molecule perturbation associations by differential expression of gene following small molecule perturbation
Measurement: gene expression by L1000 assay

Increased expression (1000):
CDPF1, P4HA2, UBE2L6, HSPA1A, UBQLN2, LCN2, HSPB1, CDK7, DUSP14, TXNL4B, BAG3, TNIP1, ABL1, CYTH1, H2BC21, CGRRF1, CTSL, TP53BP2, TIMP2, DHRS7, FOXJ3, GPATCH8, FAM20B, DNM1L, NOTCH1,
TM9SF2, PTK2, ABHD4, DIPK1A, FOXO4, CLPX, FRS2, MYO10, BNIP3L, GNAI1, YPEL5, PSMD9, LOC124907782, PAK4, BEST2, GTPBP8, ASB7, BCL7B, DYNLT3, NCOA3, BLCAP, SACM1L, NCK1, GPER1, HACD3,
SARAF, GOLT1B, TENT4A, UGDH, CARMIL1, TMEM109, INSL5, MS4A12, HMGCR, FASTKD5, H1-5, VAV3, USP7, LOC122526780, CNPY3, NR3C1, FBXO7, SLC35A1, LRPAP1, MEST, CACNA2D1, PTMS, IL21R, TERF2IP, TIMM22,
H2BC14, GNB5, TMCO1, FBXO11, RGS20, LGMN, GDPD5, SLC27A3, CCL2, KIRREL1, ORC4, BAD, SRC, P2RY10, PRAF2, H2BC12, KHDRBS2, ATP2C1, IL2, PRCP, TM9SF3, ATG14, NKX3-2, CIRSR, GPR50,
SYF2, PARP1, BIRC2, STIMATE, RAP1A, PRKCD, TAPBP, FOXD2, TWF2, PHAF1, PDE6A, SERINC1, SMIM40, B3GALT5, VGLL4, EED, EFCAB14, SLC35F2, OSER1, TMEM50A, IMPG2, LMAN1L, CHERP, CNOT8, MKRN1,
RNASE7, RCE1, KITLG, EPN3, POU3F4, TNFSF18, BRSK2, PGM5, NXPE4, HDAC2, ZDHHC7, RFNG, STYK1, ZNF362, PDE5A, HOXA2, LMTK2, COL4A1, P2RX2, PPP1R13B, PDLIM1, MCHR1, TCEA2, TPD52L2, TLR3,
TNFRSF9, MBTPS1, PHACTR2, MYO5A, GLUL, RNF11, GMEB2, KCNAB3, GABRA3, PPM1A, TULP1, GADD45G, AXIN1, ZBTB39, BCO1, ATP11B, CA4, FCHO1, ATP1B1, CNPY3-GNMT, FGF12, ZNF589, ZNF16, KCNA4, CUX2,
ATG16L1, MXI1, PRKRIP1, TLX3, LAP3, PRDX5, VPS37C, KLHL36, GLRA1, USP3, LBR, TBXA2R, HAPSTR1, MTCH1, KLRB1, TNFRSF4, F11R, MALT1, BCL2L11, EMC3, PDE11A, CYSLTR1, PURG, FLT3LG, ZNF394,
FEZF2, BICRA, HMGCS1, CCNK, PTPN1, CYSLTR2, SPACA1, DNMT3A, NDEL1, KTN1, SPRYD7, CFLAR, DSTYK, TEX10, TEF, CABP5, GPATCH2L, SPI1, DLL3, LHX6, PLA2G3, CTDSP2, MOK, HMG20B, PLEKHO1,
YME1L1, RGPD1, TESK1, BBX, ACVRL1, HSD17B11, SPAG7, SHB, SEC14L4, ETV3, CD177, CSNK1G3, HTR2A, FOXB1, WASF3, OXCT1, ADAMTS8, WDR48, PSG2, STRN4, FOXL1, CEACAM7, UBE2L3, HTR5A, FGD1,
CYP2A13, MACO1, MAGI1, FRAS1, PRKX, RALB, HOXD13, TAPT1, FLT4, PPP2R5A, IL17F, CNGA1, PLA2G2F, OPN1SW, SLC35A3, MSRA, TMEM132A, RNF114, TMEM156, POU6F2, PLA2G15, IKZF2, ZDHHC18, TMEM123, DCTN6,
MOB4, ZIC4, MMP26, UVRAG, PLEKHG5, PKD2L2, BCL9, ITGA8, ARID4B, GPR85, PTPN21, CWH43, OR3A2, TWSG1, LAPTM4A, NEU2, ALOXE3, CCT8L2, CTNND1, EFNB3, SYN3, SYTL2, MARK4, ANO2, GMPR,
HMHB1, PIK3CA, FAM120C, OR5I1, CCL24, TGFBR2, RPE65, TAF13, SNX3, NEUROG3, CRELD1, PPP2R5E, MTSS2, BIRC3, EPHB2, LRRN2, GNGT1, CAPN9, EDN3, STAT3, GABRA5, CCL16, GFPT1, CLCA4, PRKAG2,
CSF1R, HTR3B, ZFHX3, OSGIN1, GTF3C3, AHDC1, TAB1, PTGS2, FNBP1, DRD1, TLK2, TBR1, ADAM28, MYEF2, SSTR3, MMP7, CD6, LINC02854, SEMA6C, FSTL4, P3H2, NRXN1, CD160, TFDP3, CLPTM1,
CEBPZ, WBP11, MBTD1, MAGIX, KLHL25, SCN10A, RNF115, PNRC1, SLC6A3, SPTLC2, SCARB1, CEP97, SGCB, UBE2O, FRMPD4, GNAL, MAP7, NOX3, FBXO31, TEX15, LTB, ATXN3L, EFNA3, TRPM6, QSER1,
CABP2, THSD4, NECTIN1, TBX5, KCNB1, PZP, WNT7B, GPR161, ZFAND3, VPS39, CHD6, MPZL1, YY1, BMP3, DGKB, PLA2G4A, PCIF1, ZXDB, CDC40, FABP2, CALM3, BMPR2, KLHL26, ST8SIA2, THUMPD1,
DDB1, GRWD1, ELK4, PYY, SQLE, ATP6V0C, ZNG1A, MRAS, UCP1, CNGB3, FAM204A, FGF8, ZNF250, GPR162, EFNB1, SEC24B, TACR1, NT5DC3, ABCC5, SLITRK2, IL3, RAB27B, GORASP2, CYLD, WT1,
TMEM59, FSHR, MOAP1, SLC6A15, PRDM9, AKAP5, RGS10, TEX28, DLX6, PBXIP1, ATP9A, FAM246A, TMEM127, HOXD10, HPSE2, ISOC1, ZSCAN2, PCDHGA9, SLC28A2, WDR47, H2BC15, PLEKHM2, TBX4, CYTH3, NTAN1,
ASIC2, NDUFAF5, PROZ, KRT9, SESN1, FUT1, AREL1, MFSD6, ACTL8, RB1CC1, USP14, ZCCHC2, LOXL1, GCNT4, COL4A2, IFNAR1, GFI1B, DENND2B, UNC13A, PCGF1, TAF1, AQP8, DYNC2H1, TBC1D15, NPBWR2,
TEX13A, ARHGEF3, STAU1, GPR18, EVL, IER5, STIM1, PDHX, ZC3H15, P2RX6, WNT7A, MKRN3, HCN4, KCNK3, SPOCK2, P4HA1, AP4E1, HS6ST1, IL9, SLC11A2, NGRN, HEXIM1, IGF2R, CLXN, ZFP64,
CLEC1A, NDST1, ZBTB3, KLF3, CEMP1, BTN2A2, CTSW, GUCA2B, PDE12, FZD2, GEMIN8, VENTX, MED25, PAPOLB, ERP44, MAP1S, CASS4, EXD3, GEMIN7, GAN, KIAA0513, SPSB3, PCDH7, IL26, SIX2,
CYB5R3, CTSA, ABCG1, LRRTM4, SLC35F5, COQ8A, CTLA4, CDH6, PRKAB2, CYP21A2, CD7, GABRG3, PLEKHA1, BRINP2, FZD1, CRYGB, MGRN1, PRMT8, YES1, LBX1, VN1R1, BMP1, DNAJC28, ADCY10, DUSP21,
SLC6A9, MXD4, DHX35, CAPN11, HCRTR1, POLH, H2AC19, CD48, RERE, PNMA3, RASA4, EMC10, ITM2C, CMTR1, AKAP6, STAB1, EPB41L4A, H1-4, LMOD1, SOX1, PSMB8, GNE, ISCA1, DRC11, COL2A1,
CRX, PRLH, ZNF507, NRBP1, CDX1, OGA, ANKS1B, ECE1, C1QA, ATP1B2, SEMA3D, OR7C1, WDR82, VHL, FBRS, SNX7, ZNF585B, TAB2, SECTM1, CACNA1F, SMURF1, HTR6, EFNA2, SERTAD2, CLDN5,
SQOR, PRKN, HRH2, ZNF629, TNF, CCDC69, UFD1, TXNIP, HOXA10, CDK17, FOXE3, ADGRD2, NUCB2, LAMA4, ADRA1B, DCC, MRTFA, MMP2, HHLA2, GHR, NDUFA5, BTG3, TBC1D22B, MS4A2, GNAI3,
FBXO17, SLC16A1, MLNR, LIMS2, RTF2, MYCL, DOCK3, FASN, HES2, INHBC, NCK2, HPCA, NEUROD4, GPR45, TFR2, BAZ2A, ABCC4, IST1, SEMA3F, CDC14A, MAST2, PRSS23, CFHR5, IKZF4, UBE2J1,
COL4A6, LHX2, KNL1, TMLHE, STXBP6, RXFP3, CTXND1, ACKR2, CDH12, SLCO1C1, ARMCX4, RIC3, KRT12, INHA, KIAA0319, GPR27, SACK1E, MC3R, SOD1, PI15, TAS2R7, CDH8, NIPAL3, ALOX12B, DCAF13,
RBMS2, CRB1, ABI1, ADCYAP1R1, LOC124906280, KCNJ5, RUNX3, TAAR5, PRDM12, SMARCD2, GRIK1, APOBR, ALOX15B, DCAF1, MTSS1, LRRC49, ATG5, STXBP1, DMPK, CHIT1, CLSTN3, SETD2, ULBP1, ATP2B3, TRIM49B,
P2RY1, S100A5, SSBP3, GBX2, KCNE1, HOXD11, DDI2, PNPLA3, VPS50, ZNF668, MGAM2, DAAM1, HUNK, SSTR2, FMR1, EHD2, SAP30L, POU1F1, SPRING1, ATG10, CDK5RAP1, AANAT, ADAMTS12, LGALS12, FAABTP,
MAPRE1, OR51E2, GTF3C4, NHERF2, HOXA11, AFDN, FBXO21, STX17, CHMP5, SPICE1, GH2, DPM1, PI4K2A, PDIA5, SYPL1, PTPRS, EPB41L5, UBN1, OR2J3, PLCH1, SERGEF, IL1B, KDELR2, SRGAP2, XKR8,
TEX13B, GNRHR, PHEX, KCNB2, CD22, SLAMF8, KLF13, CCDC30, SORBS3, SPOCK3, DERL1, NPVF, MTRF1L, TULP3, MYZAP, PMAIP1, DRD3, TRIT1, RYBP, MAP4, SLC45A2, CNTNAP3B, KCNH1, DOC2A, SNX13,
SIX3, GPC1, HBP1, KIT, SOX12, ZBTB7C, CSF1, ZG16, SRCAP, HLA-DOB, KLHDC10, HSD17B6, RAX, SLC35D1, AUP1, CKB, ZNF768, CMTM6, CRYGA, ETV2, PSPN, KCNA2, CYP7A1, IL18BP, FOXD1,
HSPB6, SCN2B, ONECUT1, PLEKHG3, ADGRG1, SPAG8, STAT5B, DHX8, SH2D3C, CORO1A, RUNX2, LINS1, PLP2, GOLGA6B, SNRK, TRAK2, KCMF1, NTN1, PAX2, CDKL1, PTPN14, AMELY, ADRA2B, PHKA1, AKT2,
LPGAT1, TEX12, TRIM49D2, CPLX3, SHROOM2, GNAO1, SMNDC1, PIP5K1C, SDK2, MAP3K11, GPR87, SOX14, TTC3, TSC22D3, GLP2R, PRRG4, KCNH6, KAT2A, BSN, FGFR2, MBOAT2, CITED1, TBX6, LMO1, CCDC88C,
FBXO34, FOXD3, MC2R, IBSP, GAD1, FBXL2, SLC2A6, PLEKHO2, AUNIP, ING4, AMELX, ORM2, LITAF, MTMR14, CUL2, TBPL1, ADAM20, CRKL, PIAS1, MNS1, KCTD13, KLRG1, NAGPA, UBXN7, C5AR2,
TMEM8B, MAPK4, GPR32, JPH2, CRYBA1, PAFAH1B1, DCTN4, MC5R, AKR1C4, IL15, RNASEL, H2BC3, YTHDF1, TP53, RCVRN, DLGAP1, PTDSS2, RABEP2, RAD21L1, PTGS1, CYP51A1, NR2C2, RAVER2, ARHGAP35, SPATA31C1,
TESPA1, SUN1, RARG, SOX2, WIPI2, MIER2, HOXB3, H2BC6, FBXW10B, TFAP2A, CBLL1, ARAP2, HECW1, METTL16, APOL3, ADRA1A, AHSP, CDKL3, SKP1, TAF7L, CA14, DEF8, GLYAT, CPB1, COQ8B,
KAT6B, CXXC4, CD200R1, AIPL1, TAX1BP1, OR52A1, DMTF1, AP1G1, ERG28, DYRK1A, PRKG1, GUCY2D, ATXN2L, CLDN9, DMWD, SRD5A2, UQCRC2, GPR173, HRK, GFOD1, CMKLR1, B3GALT1, USP6NL, NLGN3, MTMR7,
CA1, CLIC4, SDCBP, FCMR, MASP1, SPIN2B, KAT6A, MTMR12, CABP1, IRGC, TPH1, CFAP43, IDI1, GRN, PRDM1, TACR2, CHN1, MSMB, USH2A, F9, GPR63, DCTN3, VEZT, H2BC17, OR7A10,
TP53I11, ADRA2C, XCR1, ZNF263, MLEC, RBM8A, GABRQ, SNW1, DDIT4, PCDHGA11, SYNPO2, FBXL7, KCNQ4, HSPA4, NKX2-5, CIAO3, DCAF6, BAHD1, MAP3K7CL, DIO2, MAPKAPK2, ELF4, CXCL13, DSCAM, KRTAP2-3

Decreased expression (559):
ANKRD10 STUB1 ZDHHC6 GALE C2CD5 CNDP2 IER3 DUSP6 PLS1 ZNF586 PLEKHJ1 ABCB6 TIMM9 PPP2R3C MRPL12 CDC20 UBE3C MRPS16 SLC5A6 PCK2 TUBB6 POLR2I ASCC3 DSG2 ETFB
SLC25A13 RUVBL1 ARFIP2 CETN3 TRIB1 CDK4 HEATR1 NFKBIA SUV39H1 PYCR1 DDB2 CHMP4B PCNA CCDC86 MYC RXYLT1 TCERG1 NLRP2B RSU1 TLCD3A PSMG1 ELAC2 ITGAE AARS1 HMGA2
SKIC2 TOP2A SCAND1 AURKB TLR4 PAFAH1B3 NENF ZW10 DECR1 CDK1 CPSF4 PREB LSM6 RPP38 CHEK1 ADO STAMBP UBE2A KHDC4 CCNA2 NUP85 PIK3R4 DHX29 TSPAN4 IFRD2
NIPSNAP1 PSRC1 GDF15 GNPDA1 MAPK13 TCTN1 MSH5 ICAM1 CPNE3 PLCB3 ACOD1 FAM216A TXLNA ZBTB35 STK25 KIF14 STT3A SNRNP40 ADI1 MYLK NDUFAF3 CCNB1 OXA1L SLC35B1 RPIA
NCAPG2 IDE IPO4 PEPD DPH2 CCNB2 KEAP1 TCFL5 GLRX PMS1 THTPA FPGS RAP1GAP FIBP POLD4 SNF8 S100A13 CBR1 ZPR1 GMPPB IARS2 CDK2 SRMS ENDOG MYBL2
NOC3L HADH ACY1 RFC2 UROS MUS81 TIMM8B GSTZ1 BAX POLE2 FAH PPP1R14B CAPN3 ENOSF1 HERPUD1 NINJ2 COA4 ABCE1 MYL6B LCMT2 STX4 ZWILCH MPV17 GLOD4 ZNF593
PAXIP1 NUTF2 SRP54 COG4 GEMIN6 TIPIN ENOPH1 BCCIP DCK TOPBP1 PUS1 RPS4Y1 SLC50A1 MTG1 ASF1B TRAPPC12 RBBP4 DNA2 WASHC4 MRPS33 SLC7A5 FANCI AIMP2 AKR7A2 QTRT1
ORMDL2 CDKN1B EBNA1BP2 EXOSC8 LIF SPG11 NPC1 TIMM10 RFC5 MTCH2 FARSA COPG1 ZWINT SRRD RRP9 CEP55 COQ4 DUS1L GOLGA3 POP5 MSANTD2 TRAPPC8 GCHFR PLAAT3 OXLD1
ATIC OSTF1 IMPDH2 SPDL1 ZNF692 YARS1 ASPM HOOK2 MAT2A MRPS7 NOP2 POLR3K PYGL BAZ1A PPP2R3B CCDC90B ASL SCCPDH PPY SQSTM1 EIF2B4 FOSL1 GTF3A AZIN2 COA3
LMCD1 DAZAP1 ACADM MCM10 AKAP8 RMI1 MTO1 PPARG HJURP DUSP5 VARS1 POLR2L GMPPA RWDD2B PEG10 AMDHD2 PLS3 PRPF4 PFAS FABP5 DHRS4 MRPL23 BCS1L SERPINE1 UGGT2
FKBP3 AGAP4 UQCRQ ZNF302 MTERF3 ZBED5 MRPL17 SNAPC1 PSME2 MELK GCDH INTS6 EGR1 MAP4K4 EMC9 SLF2 WSB2 DHFR DHRS2 MDN1 TDP1 DCPS NIT1 WDR43 PGAM4
GYS1 PXMP2 DPP8 MINDY1 PDE6D JPT1 DMBT1 UAP1L1 NUP62 GPS1 CAPRIN2 IBTK CENPS-CORT RBM15B RRP12 ASPSCR1 NDUFAF1 ARID5B CDC25B MRPL57 BIRC5 RMDN1 MCTS1 ICE2 ABHD11
GPX4 MRPL3 SLC25A46 PRKDC CDC7 SMC4 FAM114A2 RPA3 ALG6 PEX10 CDCA8 IFT88 RPS27L MSTO1 FGFR4 WASHC3 ADAMTS1 TMEM208 PCM1 ARHGAP1 LAGE3 PMVK DYNLL1 FEN1 SUPT20H
PUS7 TERF2 SEPHS1 MCM5 HEBP1 MGP SLC39A4 CD320 PDCD11 TRIP13 FTSJ1 UFM1 BLM TPM1 ADSS2 RBKS TSNAX PDF GLB1L AP1AR GATM BARD1 DPYSL2 DPM2 MRPS31
NSMCE4A POLA2 GYG1 CENPE MAPK9 DAPL1 PAQR4 HNRNPL GNAS SUZ12 PPIP5K2 RPP25 STX10 EEF2KMT NME1 ZNF606 CHAF1A PEG3 TFDP1 HNRNPAB MANSC1 ATP5MC1 PCMT1 RFC4 SLN
CDC6 GTF2H1 MRTO4 ZNF587B PPP3CB APPBP2 GFUS SLC30A9 OIP5 CDKN3 ANXA5 AGA RIOX2 THYN1 NOLC1 SRSF2 YKT6 POLA1 FASTK TRMT13 PGPEP1 SHMT1 ZNF274 NAP1L3 MYO18A
INTS13 MAP3K20 ITPA MGA PUS3 PPCS SLC38A10 SLC25A11 F3 FBXL4 PLIN3 ETNK1 NSD2 ZNF200 ABHD14A UBA1 ASCC2 ASAH1 ZNF562 HYI VCAN CSTF3 BTAF1 SRSF6 MCM7
RUVBL2 SPATA20 NUP88 ANAPC10 ACTA2 ATP5PD DDX56 HNRNPA2B1 HSD17B8 KMT5B LONP2 SUCLA2 SPOUT1 GSPT2 TRMT61B ENTR1 BORA MRPL30 ZMIZ1 EXOSC9 CERS1 NDUFB1 UBE2S SMC6 EDEM1
SEC22B UCHL5 GINS1 ATXN2 RBBP8 SERPINB1 MAD2L1 SSBP1 FAAP100 TKFC PACSIN3 FOXK2 NDUFS7 ATF4 MYCBP AGMAT RRAGD DTYMK VMP1 THOC6 KRT7 KNTC1 FBXL12 S100PBP LRP10
HAUS4 CBX5 ARHGAP5 CCNF POLI NDN SLC9B2 ARMCX6 JADE1 NEDD4 GPX7 TP53RK COL9A3 DDX11 RPS26 NT5DC2 SPRY2 THOC1 TARS1 ZNF268 ERO1A SERPINE2 BSPRY LBHD1 LOC128031832
DERA KANSL1 MDC1 LOC128966622 CISD1 PRR3 ZNF197 SURF2 ZNF189 BLTP2 RAB33B GEMIN2 CTPS1 SEC23IP APOA4 MSRB1 SRSF7 HNRNPU HAUS7 TBCCD1 TBC1D31 UFL1 OGFOD1 VDAC1 CCP110
PTPRE CYBA USP6 NAP1L4 MAPK1IP1L TOR1A EIF5 ACTA1 GK GPAA1 IL13RA2 FOXM1 NHP2 TNKS2 AK6 ATRAID CNIH3 HDAC6 PPRC1 TRIM27 CDK9 ATAD3A KLHL9 MIS18A AKAP11
SRSF1 LIN7A WFS1 PAM16 NDUFS8 CRYL1 PIGG DND1 CCNH
